Organism: Homo sapiens
Source: Harmonizome dataset CMAP Signatures of Differentially Expressed Genes for Small Molecules
Set type: small molecule perturbation
Association: gene-small molecule associations by differential expression of gene following small molecule perturbation
Measurement: gene expression by microarray

Increased expression (98):
- AAMDC (adipogenesis associated Mth938 domain containing)
- AASS (aminoadipate-semialdehyde synthase)
- AK1 (adenylate kinase 1)
- ALS2CL (ALS2 C-terminal like)
- APOC1 (apolipoprotein C1)
- ATPAF2 (ATP synthase mitochondrial F1 complex assembly factor 2)
- AVPR1B (arginine vasopressin receptor 1B)
- BCKDHB (branched chain keto acid dehydrogenase E1 subunit beta)
- BRINP2 (BMP/retinoic acid inducible neural specific 2)
- CALB2 (calbindin 2)
- CARD9 (caspase recruitment domain family member 9)
- CCDC40 (coiled-coil domain 40 molecular ruler complex subunit)
- CD34 (CD34 molecule)
- CD58 (CD58 molecule)
- CDKAL1 (CDKAL1 threonylcarbamoyladenosine tRNA methylthiotransferase)
- CEACAM3 (CEA cell adhesion molecule 3)
- CNTN1 (contactin 1)
- CSPP1 (centrosome and spindle pole associated protein 1)
- CYLC1 (cylicin 1)
- CYP2C9 (cytochrome P450 family 2 subfamily C member 9)
- CYP4F8 (cytochrome P450 family 4 subfamily F member 8)
- DENND1C (DENN domain containing 1C)
- DPP4 (dipeptidyl peptidase 4)
- EN1 (engrailed homeobox 1)
- FBXW7 (F-box and WD repeat domain containing 7)
- FCN2 (ficolin 2)
- FGF13 (fibroblast growth factor 13)
- G3BP1 (G3BP stress granule assembly factor 1)
- GFI1 (growth factor independent 1 transcriptional repressor)
- GNRHR (gonadotropin releasing hormone receptor)
- GRK2 (G protein-coupled receptor kinase 2)
- GSTT4 (glutathione S-transferase theta 4)
- HFE (homeostatic iron regulator)
- HPX (hemopexin)
- IBA57 (iron-sulfur cluster assembly factor IBA57)
- IGF2BP3 (insulin like growth factor 2 mRNA binding protein 3)
- IL11 (interleukin 11)
- IPO8 (importin 8)
- ISG20 (interferon stimulated exonuclease gene 20)
- KBTBD11 (kelch repeat and BTB domain containing 11)
- LMF2 (lipase maturation factor 2)
- MAGEA6 (MAGE family member A6)
- MAP2K2 (mitogen-activated protein kinase kinase 2)
- MARK4 (microtubule affinity regulating kinase 4)
- MPL (MPL proto-oncogene, thrombopoietin receptor)
- MTA1 (metastasis associated 1)
- MTRF1L (mitochondrial translation release factor 1 like)
- MYCNOS (MYCN opposite strand)
- N4BP1 (NEDD4 binding protein 1)
- NF1 (neurofibromin 1)
- NFX1 (nuclear transcription factor, X-box binding 1)
- OGA (O-GlcNAcase)
- OR2H2 (olfactory receptor family 2 subfamily H member 2)
- ORAI2 (ORAI calcium release-activated calcium modulator 2)
- PALM (paralemmin)
- PATZ1 (POZ/BTB and AT hook containing zinc finger 1)
- PLCD1 (phospholipase C delta 1)
- PLPP3 (phospholipid phosphatase 3)
- PRELP (proline and arginine rich end leucine rich repeat protein)
- PRKD3 (protein kinase D3)
- PRM1 (protamine 1)
- PRPH (peripherin)
- PTPN11 (protein tyrosine phosphatase non-receptor type 11)
- PTPRS (protein tyrosine phosphatase receptor type S)
- RAB11B (RAB11B, member RAS oncogene family)
- RASIP1 (Ras interacting protein 1)
- RELN (reelin)
- RPL23AP32 (ribosomal protein L23a pseudogene 32)
- SCN11A (sodium voltage-gated channel alpha subunit 11)
- SLC24A3 (solute carrier family 24 member 3)
- SLC35C1 (solute carrier family 35 member C1)
- SLC6A8 (solute carrier family 6 member 8)
- SMPD1 (sphingomyelin phosphodiesterase 1)
- SNED1 (sushi, nidogen and EGF like domains 1)
- SPTBN5 (spectrin beta, non-erythrocytic 5)
- SRSF1 (serine and arginine rich splicing factor 1)
- STOML1 (stomatin like 1)
- SUGCT (succinyl-CoA:glutarate-CoA transferase)
- TBL1Y (transducin beta like 1 Y-linked)
- TGM2 (transglutaminase 2)
- TMEM212 (transmembrane protein 212)
- TNFRSF25 (TNF receptor superfamily member 25)
- TP63 (tumor protein p63)
- TPMT (thiopurine S-methyltransferase)
- TRA (T cell receptor alpha locus)
- TRAK1 (trafficking kinesin protein 1)
- TRIL (TLR4 interactor with leucine rich repeats)
- TRIM2 (tripartite motif containing 2)
- TRPC3 (transient receptor potential cation channel subfamily C member 3)
- TTC38 (tetratricopeptide repeat domain 38)
- TXNRD2 (thioredoxin reductase 2)
- UCN (urocortin)
- VAMP4 (vesicle associated membrane protein 4)
- VIPR2 (vasoactive intestinal peptide receptor 2)
- WFDC2 (WAP four-disulfide core domain 2)
- WIPF1 (WAS/WASL interacting protein family member 1)
- ZER1 (zyg-11 related cell cycle regulator)
- ZNF500 (zinc finger protein 500)

Decreased expression (99):
PRR14L ZNF665 LRRC61 NOCT CYP1A1 PCDH12 MACO1 CCZ1B RNF122 MXD3 ADGRG2 ITGA3 TRIM25 BAG4 VCPIP1 FAM110B DNAJC17 PCSK7 TWF2 ECHDC2 TSPAN2 TET3 KRT20 SMPDL3B PLA2G4C
ITPKB RHBG ALOX12P2 SCN10A EDC3 ZBTB25 SCAMP3 ECI1 ZNF136 ZNF675 PLD2 HMOX1 GSTP1 FILIP1L GPR3 DNAL4 LLPH TPCN1 C11orf68 LRIG2 TFF2 FAM120C ITGA5 RPP14 TNKS2
SLC22A4 CYP7B1 MBTPS2 PCK1 SUV39H2 CLDND1 ASAP1-IT1 KHDRBS2 KLK5 PDGFD TCTA CNNM1 FAM222B HYI CCNT1 ACVR2A LINC03124 H2AC14 TAGLN MAP3K6 CCDC9 CAPG FGL1 EDAR H1-4
EMID1 SAYSD1 IDI2-AS1 PARD6A ACAD8 KDM8 H3C2 CEL PAIP2B ARHGEF6 ANP32A-IT1 HIRA SPINK5 EPB41L5 SCGB2A2 GLI3 CASP3 HIVEP3 PRRG4 ZSCAN31 NIPAL2 IL4R ZNF428 POLR2J2

Gene list: bacitracin-6488
